Set: BRD-K82928847_rocilinostat_HCC515_24_h_1.11_um
Species: Homo sapiens
Database: Harmonizome dataset LINCS L1000 CMAP Signatures of Differentially Expressed Genes for Small Molecules
Set type: small molecule perturbation
Association: gene-small molecule associations by differential expression of gene following small molecule perturbation
Measurement: gene expression by L1000 assay

Increased expression (31):
- TNNT1 (troponin T1, slow skeletal type)
- IL13RA2 (interleukin 13 receptor subunit alpha 2)
- SFTPC (surfactant protein C)
- DHRS7 (dehydrogenase/reductase 7)
- SLC1A1 (solute carrier family 1 member 1)
- TKTL1 (transketolase like 1)
- PRPH (peripherin)
- MAP7 (microtubule associated protein 7)
- 1060P11.3
- ACTA2 (actin alpha 2, smooth muscle)
- MYLK (myosin light chain kinase)
- LGR4 (leucine rich repeat containing G protein-coupled receptor 4)
- RGS2 (regulator of G protein signaling 2)
- KYNU (kynureninase)
- UCHL1 (ubiquitin C-terminal hydrolase L1)
- PPP3CA (protein phosphatase 3 catalytic subunit alpha)
- DNAJC12 (DnaJ heat shock protein family (Hsp40) member C12)
- PLAT (plasminogen activator, tissue type)
- AQP1 (aquaporin 1 (Colton blood group))
- ALCAM (activated leukocyte cell adhesion molecule)
- ACAT1 (acetyl-CoA acetyltransferase 1)
- ANK3 (ankyrin 3)
- FLRT3 (fibronectin leucine rich transmembrane protein 3)
- TIMP3 (TIMP metallopeptidase inhibitor 3)
- EFHD1 (EF-hand domain family member D1)
- CD24 (CD24 molecule)
- C6orf62 (chromosome 6 open reading frame 62)
- SFTPA2 (surfactant protein A2)
- COCH (cochlin)
- CTSC (cathepsin C)
- TFAP2B (transcription factor AP-2 beta)

Decreased expression (25):
ASS1, BHLHE41, CCND2, COPS7A, ENO2, FXYD6, GTPBP8, HCAR3, KDELR3, KLK10, KLK11, LCN2, LGR5, LOX, LYZ, OLFM4, PCNA, REG1A, S100P, SLC24A3, TF, TFF1, THBS4, TIGAR, VTCN1
